Set: CPC006 A375 24H-niguldipine hydrochloride-10.0
Species: Homo sapiens
Database: Enrichr library LINCS L1000 Chem Pert
Set type: genes differentially expressed after treatment with a drug or compound
Resource: https://clue.io/

Up-regulated or higher (91):
- CBFA2T2 (CBFA2/RUNX1 partner transcriptional co-repressor 2)
- COL1A1 (collagen type I alpha 1 chain)
- AKIRIN2-AS1
- CLTA (clathrin light chain A)
- DLGAP1 (DLG associated protein 1)
- TENT4A (terminal nucleotidyltransferase 4A)
- DSG2 (desmoglein 2)
- CLPX (caseinolytic mitochondrial matrix peptidase chaperone subunit X)
- APOE (apolipoprotein E)
- EP400 (E1A binding protein p400)
- CHRDL1 (chordin like 1)
- ERLIN1 (ER lipid raft associated 1)
- BATF (basic leucine zipper ATF-like transcription factor)
- AKR1A1 (aldo-keto reductase family 1 member A1)
- CR2 (complement C3d receptor 2)
- CEP76 (centrosomal protein 76)
- ARHGAP28 (Rho GTPase activating protein 28)
- CDK2 (cyclin dependent kinase 2)
- TDRD3 (tudor domain containing 3)
- ITGA2 (integrin subunit alpha 2)
- MX2 (MX dynamin like GTPase 2)
- GPR12 (G protein-coupled receptor 12)
- MSH6 (mutS homolog 6)
- CRISP1 (cysteine rich secretory protein 1)
- CIZ1 (CDKN1A interacting zinc finger protein 1)
- GMNN (geminin DNA replication inhibitor)
- CXCL11 (C-X-C motif chemokine ligand 11)
- PIGF (phosphatidylinositol glycan anchor biosynthesis class F)
- GFPT1 (glutamine--fructose-6-phosphate transaminase 1)
- IGF1R (insulin like growth factor 1 receptor)
- CACYBP (calcyclin binding protein)
- PTGER4 (prostaglandin E receptor 4)
- INF2 (inverted formin 2)
- ARHGAP12 (Rho GTPase activating protein 12)
- ASCL1 (achaete-scute family bHLH transcription factor 1)
- CYP2E1 (cytochrome P450 family 2 subfamily E member 1)
- TMEM258 (transmembrane protein 258)
- IGHM (immunoglobulin heavy constant mu)
- COPS8 (COP9 signalosome subunit 8)
- C2CD5 (C2 calcium dependent domain containing 5)
- EPPK1 (epiplakin 1)
- STK10 (serine/threonine kinase 10)
- CA12 (carbonic anhydrase 12)
- HERC5 (HECT and RLD domain containing E3 ubiquitin protein ligase 5)
- OR10J1 (olfactory receptor family 10 subfamily J member 1)
- NAXD (NAD(P)HX dehydratase)
- IL22RA1 (interleukin 22 receptor subunit alpha 1)
- CBLL1 (Cbl proto-oncogene like 1)
- VPS26C (VPS26 endosomal protein sorting factor C)
- CCDC30 (coiled-coil domain containing 30)
- DUSP22 (dual specificity phosphatase 22)
- BTF3P11 (basic transcription factor 3 pseudogene 11)
- PCLAF (PCNA clamp associated factor)
- NR0B1 (nuclear receptor subfamily 0 group B member 1)
- ZNF148 (zinc finger protein 148)
- CDC20 (cell division cycle 20)
- DNAJC9 (DnaJ heat shock protein family (Hsp40) member C9)
- PMAIP1 (phorbol-12-myristate-13-acetate-induced protein 1)
- PTK2B (protein tyrosine kinase 2 beta)
- NPR1 (natriuretic peptide receptor 1)
- CEP97 (centrosomal protein 97)
- ING1 (inhibitor of growth family member 1)
- CDK4 (cyclin dependent kinase 4)
- DLGAP4 (DLG associated protein 4)
- ACBD3 (acyl-CoA binding domain containing 3)
- IMP4 (IMP U3 small nucleolar ribonucleoprotein 4)
- NR3C1 (nuclear receptor subfamily 3 group C member 1)
- TALDO1 (transaldolase 1)
- ZNF132 (zinc finger protein 132)
- CDK10 (cyclin dependent kinase 10)
- CYP2R1 (cytochrome P450 family 2 subfamily R member 1)
- CDHR1 (cadherin related family member 1)
- SYNGR3 (synaptogyrin 3)
- GNAI2 (G protein subunit alpha i2)
- HECW1 (HECT, C2 and WW domain containing E3 ubiquitin protein ligase 1)
- CDH3 (cadherin 3)
- NOTCH1 (notch receptor 1)
- GNB5 (G protein subunit beta 5)
- GHR (growth hormone receptor)
- DR1 (down-regulator of transcription 1)
- GRAMD2B (GRAM domain containing 2B)
- CLCN7 (Cl-/H+ antiporter 7)
- ARHGEF18 (Rho/Rac guanine nucleotide exchange factor 18)
- COPS7B (COP9 signalosome subunit 7B)
- ARID4B (AT-rich interaction domain 4B)
- CDS2 (CDP-diacylglycerol synthase 2)
- EPRS1 (glutamyl-prolyl-tRNA synthetase 1)
- TANC2 (tetratricopeptide repeat, ankyrin repeat and coiled-coil containing 2)
- NR0B2 (nuclear receptor subfamily 0 group B member 2)
- CLEC1B (C-type lectin domain family 1 member B)
- KRT31 (keratin 31)

Down-regulated or lower (43):
- ABCA5 (ATP binding cassette subfamily A member 5)
- ABCC6 (ATP binding cassette subfamily C member 6)
- ADGRE3 (adhesion G protein-coupled receptor E3)
- AHCYL2 (adenosylhomocysteinase like 2)
- AHNAK (AHNAK nucleoprotein)
- ARHGEF2 (Rho/Rac guanine nucleotide exchange factor 2)
- ARMCX5 (armadillo repeat containing X-linked 5)
- ATP6V1D (ATPase H+ transporting V1 subunit D)
- BBS4 (Bardet-Biedl syndrome 4)
- BCL7A (BAF chromatin remodeling complex subunit BCL7A)
- BGN (biglycan)
- BMP1 (bone morphogenetic protein 1)
- C7 (complement C7)
- CAT (catalase)
- CCNC (cyclin C)
- CDC16 (cell division cycle 16)
- CDC42BPA (CDC42 binding protein kinase alpha)
- CHRNA4 (cholinergic receptor nicotinic alpha 4 subunit)
- CHST3 (carbohydrate sulfotransferase 3)
- CNNM1 (cyclin and CBS domain divalent metal cation transport mediator 1)
- CNOT4 (CCR4-NOT transcription complex subunit 4)
- DDX27 (DEAD-box helicase 27)
- DNAH17 (dynein axonemal heavy chain 17)
- EED (embryonic ectoderm development)
- ELSPBP1 (epididymal sperm binding protein 1)
- EPHA3 (EPH receptor A3)
- F7 (coagulation factor VII)
- GART (phosphoribosylglycinamide formyltransferase, phosphoribosylglycinamide synthetase, phosphoribosylaminoimidazole synthetase)
- GCAT (glycine C-acetyltransferase)
- GHITM (growth hormone inducible transmembrane protein)
- H2BC8 (H2B clustered histone 8)
- HLA-DMA (major histocompatibility complex, class II, DM alpha)
- HSPG2 (heparan sulfate proteoglycan 2)
- ITGA2B (integrin subunit alpha 2b)
- LINC00574 (long independently transcribed non-coding RNA 574)
- NMT1 (N-myristoyltransferase 1)
- NOP14-AS1 (NOP14 antisense RNA 1)
- NPY (neuropeptide Y)
- PAGR1 (PAXIP1 associated glutamate rich protein 1)
- PPID (peptidylprolyl isomerase D)
- RGS5 (regulator of G protein signaling 5)
- YJU2 (YJU2 splicing factor homolog)
- ZNF862 (zinc finger protein 862)
